Organism: Homo sapiens
Source: Enrichr library LINCS L1000 Chem Pert
Set type: genes differentially expressed after treatment with a drug or compound
Resource: https://clue.io/

Up-regulated or higher (85):
- AASS (aminoadipate-semialdehyde synthase)
- ABCA5 (ATP binding cassette subfamily A member 5)
- ABCA6 (ATP binding cassette subfamily A member 6)
- ACTL7B (actin like 7B)
- ACTL8 (actin like 8)
- ADCY2 (adenylate cyclase 2)
- ADRA1A (adrenoceptor alpha 1A)
- AKR1B1 (aldo-keto reductase family 1 member B)
- ALDH3A1 (aldehyde dehydrogenase 3 family member A1)
- APBA1 (amyloid beta precursor protein binding family A member 1)
- APBB2 (amyloid beta precursor protein binding family B member 2)
- AQP1 (aquaporin 1 (Colton blood group))
- ARHGAP35 (Rho GTPase activating protein 35)
- ARIH1 (ariadne RBR E3 ubiquitin protein ligase 1)
- ARL4D (ARF like GTPase 4D)
- ATP11A (ATPase phospholipid transporting 11A)
- ATP2B1 (ATPase plasma membrane Ca2+ transporting 1)
- ATP5F1D (ATP synthase F1 subunit delta)
- ATXN10 (ataxin 10)
- ATXN2L (ataxin 2 like)
- BAHCC1 (BAH domain and coiled-coil containing 1)
- BAZ2A (bromodomain adjacent to zinc finger domain 2A)
- BCLAF1 (BCL2 associated transcription factor 1)
- BMP10 (bone morphogenetic protein 10)
- C1orf35 (chromosome 1 open reading frame 35)
- CAPG (capping actin protein, gelsolin like)
- CAPN10 (calpain 10)
- CARMIL1 (capping protein regulator and myosin 1 linker 1)
- CCKBR (cholecystokinin B receptor)
- CD44 (CD44 molecule (IN blood group))
- CDC40 (cell division cycle 40)
- CEP72 (centrosomal protein 72)
- CGREF1 (cell growth regulator with EF-hand domain 1)
- CHD7 (chromodomain helicase DNA binding protein 7)
- CHD8 (chromodomain helicase DNA binding protein 8)
- CLDN15 (claudin 15)
- CSNK1G1 (casein kinase 1 gamma 1)
- CYLD (CYLD lysine 63 deubiquitinase)
- CYP51A1 (cytochrome P450 family 51 subfamily A member 1)
- DEFB1 (defensin beta 1)
- DPF2 (double PHD fingers 2)
- EN1 (engrailed homeobox 1)
- ENDOU (endonuclease, poly(U) specific)
- EPB41L2 (erythrocyte membrane protein band 4.1 like 2)
- EPOR (erythropoietin receptor)
- FAM149B1 (family with sequence similarity 149 member B1)
- FAM234B (family with sequence similarity 234 member B)
- FBXL12 (F-box and leucine rich repeat protein 12)
- FGA (fibrinogen alpha chain)
- FGF5 (fibroblast growth factor 5)
- FKBP1A (FKBP prolyl isomerase 1A)
- GABRB3 (gamma-aminobutyric acid type A receptor subunit beta3)
- GLP2R (glucagon like peptide 2 receptor)
- GPR137 (G protein-coupled receptor 137)
- GPR22 (G protein-coupled receptor 22)
- GTF3C2 (general transcription factor IIIC subunit 2)
- HEMK1 (HemK methyltransferase 1, mitochondrial release factors N(5)-glutamine)
- HNRNPAB (heterogeneous nuclear ribonucleoprotein A/B)
- HNRNPH2 (heterogeneous nuclear ribonucleoprotein H2)
- HOMER2 (homer scaffold protein 2)
- HOXA1 (homeobox A1)
- IL16 (interleukin 16)
- JPT2 (Jupiter microtubule associated homolog 2)
- KIF5C (kinesin family member 5C)
- KIRREL1 (kirre like nephrin family adhesion molecule 1)
- KNL1 (kinetochore scaffold 1)
- KRT12 (keratin 12)
- LAP3 (leucine aminopeptidase 3)
- NABP1 (nucleic acid binding protein 1)
- NOSIP (nitric oxide synthase interacting protein)
- NPHP4 (nephrocystin 4)
- NPR2 (natriuretic peptide receptor 2)
- NPR3 (natriuretic peptide receptor 3)
- NUSAP1 (nucleolar and spindle associated protein 1)
- PAGR1 (PAXIP1 associated glutamate rich protein 1)
- PPP1CA (protein phosphatase 1 catalytic subunit alpha)
- RAC2 (Rac family small GTPase 2)
- SH3BP5 (SH3 domain binding protein 5)
- SLC14A2 (solute carrier family 14 member 2)
- SLC5A6 (solute carrier family 5 member 6)
- SMNDC1 (survival motor neuron domain containing 1)
- TAFAZZIN (tafazzin, phospholipid-lysophospholipid transacylase)
- TCERG1 (transcription elongation regulator 1)
- UTP14A (UTP14A small subunit processome component)
- ZNF273 (zinc finger protein 273)

Down-regulated or lower (57):
- ACKR2 (atypical chemokine receptor 2)
- ADCY9 (adenylate cyclase 9)
- AGGF1 (angiogenic factor with G-patch and FHA domains 1)
- AIF1 (allograft inflammatory factor 1)
- ATP6V0E1 (ATPase H+ transporting V0 subunit e1)
- BMP2K (BMP2 inducible kinase)
- BRD3OS (BRD3 opposite strand)
- C3 (complement C3)
- CALM1 (calmodulin 1)
- CASP10 (caspase 10)
- CCND3 (cyclin D3)
- CD24 (CD24 molecule)
- CDC14B (cell division cycle 14B)
- CENPC (centromere protein C)
- CFP (complement factor properdin)
- CPM (carboxypeptidase M)
- CSHL1 (chorionic somatomammotropin hormone like 1)
- CTSD (cathepsin D)
- CTTN (cortactin)
- DCAF16 (DDB1 and CUL4 associated factor 16)
- DHRS2 (dehydrogenase/reductase 2)
- DMXL2 (Dmx like 2)
- DNAH9 (dynein axonemal heavy chain 9)
- DNAJB12 (DnaJ heat shock protein family (Hsp40) member B12)
- DOCK6 (dedicator of cytokinesis 6)
- EFCAB11 (EF-hand calcium binding domain 11)
- EGFR (epidermal growth factor receptor)
- EIF1AX (eukaryotic translation initiation factor 1A X-linked)
- EML3 (EMAP like 3)
- EPAS1 (endothelial PAS domain protein 1)
- EPS8L1 (EPS8 signaling adaptor L1)
- FBXO9 (F-box protein 9)
- FOXG1 (forkhead box G1)
- FOXO4 (forkhead box O4)
- GNPDA1 (glucosamine-6-phosphate deaminase 1)
- HCK (HCK proto-oncogene, Src family tyrosine kinase)
- HFE (homeostatic iron regulator)
- HROB (homologous recombination factor with OB-fold)
- HSPH1 (heat shock protein family H (Hsp110) member 1)
- IGHM (immunoglobulin heavy constant mu)
- IL1B (interleukin 1 beta)
- IMPG1 (interphotoreceptor matrix proteoglycan 1)
- JPT2 (Jupiter microtubule associated homolog 2)
- KCNK5 (potassium two pore domain channel subfamily K member 5)
- KPLCE (KPRP N-terminal and LCE C-terminal like protein)
- MELK (maternal embryonic leucine zipper kinase)
- MYDGF (myeloid derived growth factor)
- NR2E3 (nuclear receptor subfamily 2 group E member 3)
- NRCAM (neuronal cell adhesion molecule)
- OPCML (opioid binding protein/cell adhesion molecule like)
- PRDM14 (PR/SET domain 14)
- RNPS1 (RNA binding protein with serine rich domain 1)
- SLC19A4P (solute carrier family 19 member 4, pseudogene)
- TEFM (transcription elongation factor, mitochondrial)
- TOX4 (TOX high mobility group box family member 4)
- TRPV6 (transient receptor potential cation channel subfamily V member 6)
- ZNF586 (zinc finger protein 586)

Gene list: CPC008 HEPG2 6H-BRD-K48654774-10.0
